Increased/decreased resistance to virus in Vero-E6|VERO C1008, Virus: VSV-SARS-CoV-2-S (vesicular stomatitis virus expressing the SARS-CoV-2 spike) 0.1 MOI
Chlorocebus sabaeus, BioGRID ORCS

The viral screen identified genes that confer resistance (pro-viral) or sensitization (anti-viral) when targeted by sgRNAs, with a minimum FDR of 0.03 for non-targeting controls. These are indicated by a positive Z-score for enrichment (pro-viral genes knocked out) or depletion (anti-viral genes knocked out), respectively.

Cells: Vero-E6|VERO C1008 (African green monkey kidney cell line)
Setup: Virus Exposure, 7 Days, Virus: VSV-SARS-CoV-2-S (vesicular stomatitis virus expressing the SARS-CoV-2 spike) 0.1 MOI
Phenotype: response to virus
Library: CRISPRn subpool library (CP1564) (Wilen, 2020) (CRISPRn, knockout, Cas9-v2)
Format: Pool, positive and negative selection
Genes scored: 729
Analysis: Delta Z scores
Hit criterion: Score.1 (Z-score) > 2.17 OR Score.1 (Z-score) < -2.17
Study: Wei J (2020), PMID 33147444

Hits (225):
ACE2, CTSL, PCBD1, PHIP, SMARCA4, KMT2D, ARID1A, TRAF3, SMARCB1, STK11, UBXN7, PHF6, DPF2, RAD54L2, KDM6A, ELOA, JMJD6, EP300, HAT1, RPS11, LDB1, SUV39H2, SRRD, ZC3H15, OTUD6B,
TRIM28, DYRK1A, PI4KB, ZNF628, EIF4G2, SMARCC1, PDAP1, SIAH1, SIK1B, SIK1, HMGB1, CAB39, SLC4A4, SPTY2D1, SMARCE1, TRMT6, NAA40, SMARCD2, H2AZ1, WDR55, KEAP1, SMAD5, RPS11P5, ELP3, HMGB1P4,
C2H20orf202, RPS21, ACTL6A, IDI2-AS1, LOC645181, HMGB1P5, HMGB1P40, HMGB1P10, HMGB1P1, GTF2H2B, ZFYVE26, ARL2-SNX15, ARL2, KDM2B, H3-5, YRDC, FDPS, LOC100287653, INACTIVE_4T_5, ICE1, EIF3D, LEFTY3, SMAD4, ACVR1B, INACTIVE_5T_16,
ONE_INTERGENIC_SITE_6, PDCL3P7, PDCL3P2, PDCL3P1, NMT1, SCAPER, TSR3, RMI1, MAPK1, SCML2, NO_SITE_11, FEN1, RBM10, TASOR, ANKRD49, UBE2H, NO_SITE_1, SKP1, INACTIVE_4T_3, ITGAV, GEMIN8, INACTIVE_6T+_5, LEO1, EMC2, TMEM147,
YARS2, GMPS, CCNH, NO_SITE_7, PITX2, MRPL57, PGAP2, CCNL1, PIGX, TOMM20P4, PUS3, AARS2, LAGE3, NSMCE1, TPI1, ELP6, NME6, NGRN, SPIN1, NUDCD1, MRPL16, LAGE3P1, CPNE1, TOMM20, CPSF4,
USP38, MRPL38, TOPORS, DDX42, KLHDC3, ORC5, AAGAB, ASF1A, KCMF1, RNASEH2B, IPO5, GATB, METTL16, MVD, MOCS3, POTENTIALLY_ACTIVE_4, PPIE, STN1, PIGH, RPUSD4, SMG9, TWNK, RPEL1, ZBTB14, CAD,
MRPS6, ADAM17, CMTR1, E2F3, FH, ELP2, ELL, UROD, SRSF7, LARS2, RAD50, URM1, XRCC2, RTCB, E2F4, LOC112268131, DERPC, PIGC, MED16, RPE, VRK1, PIGB, USP34, MNAT1, WRAP53,
ORC3, HARS2, PIGP, SETDB1, PYROXD1, MYC, MRPL2, SKP1P1, NXT1, BPTF, CHD7, TRIP12, XRCC3, LOC103230584, PIAS2, EMSY, RCOR1, JUN, KAT14, EARS2, RUNX1, UBA6, DARS2, NDOR1, ASB7,
SLC25A26, NSMCE3, H1-4, FBXO22, FDXR, DSCC1, DNAJC11, ZNF250, KDM1A, PIGO, NONO, FBXO42, KDM3B, PPP1R8, HEMK2, DAZAP2, SMARCA5, BIRC6, NKRF, CABIN1, PIAS1, UBR4, ATRX, ZMYM2, HIRA
